Organism: Rattus norvegicus
Source: Enrichr library DrugMatrix
Set type: genes differentially expressed in rat or human cells and tissues after a compound
Resource: https://ntp.niehs.nih.gov/drugmatrix/

Up-regulated or higher (330):
Rgs5, Id1, Eif4ebp1, Prps1, Ndufs7, Slc2a4, Dynll2, Sh3bgr, Cd63, Ptpn11, Sorbs1, Sox18, Agl, Arrdc2, Map2k1, Itpa, Cox5a, Cox8b, Card19, Alkbh3, Ndufb7, Mrpl28, Mcl1, Hspa5, Gfpt2,
Pdk4, Cdk11bl1, Tmem126a, Fkbp5, Baiap2, Ppm1b, Ccdc28a, Rnase4, Uqcrh, Ppp2ca, Mfn2, Ndufaf8, Herpud1, Dram2, Anp32e, Palm2akap2, Cyp4b1, Sertad1, Abra, Cav3, Slc16a1, Wbp1l, Sod2, Txlnb, Pecr,
Ptgr1, Pla2g4a, Fcgrt, Fam107a, Smcp, Dbil5, Anxa5, Emc3, Oas1k, Rbm8a, Arl8b, Eif2b4, C1qb, Hprt1, Sf3b2, Polr2g, Mmp14, Dgat2, LOC685548, Sec11a, Slc25a4, Trim72, Tmem222, Pkp2, Hspb7,
Spata6, Clk4, Nlgn2, Lypla1, Hypk, Kansl2, Penk, Fyttd1, Ypel3, Actn2, Pfkm, Ubqln4, Etf1, Ppfibp1, Ndufa3, H1f0, Psmc2, Get4, Adam15, Slc25a3, Atp5mc2, Rgs2, Tmem134, Rbm10, Olig1,
Igfbp6, Idh3g, Gnpat, Mrfap1, Psma6, Rack1, Abhd2, Plaat3, Dock9, Mrps7, S100a9, Rrad, Cox7a2l, Rps20, Ifngr1, Hmga2, Akr1b1, Rbpms, Lgals3, Itgb1bp2, Ldhb, Hspb8, Stard7, Snrpb, Psma2,
Sdhd, Aldh6a1, Retreg1, Ap2m1, Rraga, Pln, Psmd4, Atp5f1d, Tns1, Fam98a, Fam162a, Serf2, Tsc22d3, Enc1, Timm23, Ndufaf3, Atf3, Arid2, Gstm5, St3gal5, Cnppd1, Ppp1cb, Arfrp1, Acox1, Ndufs2,
Ndufb11, Ctsl, Got2, Thada, Stradb, Popdc2, Cebpd, Ube2b, Schip1, Vdac2, Pgap6, Tgm2, Tmod1, Cd36, Cox14, Glul, Pola1, Tcp1, Tsc22d1, Cavin3, Mlip, Psmc5, Vdac3, Nupr1, Pola2,
Mrpl32, Bag3, Ctss, Sgcb, Cpt1b, Tubb4b, Coq10a, Mfap5, Spsb1, Dsp, Plcd1, Pum2, Echs1, Psmb4, Tmem50a, Xirp1, Grpel1, Prdx2, RT1-Da, Id3, Cdc50a, Bzw2, Clu, Ldha, Adprhl1,
Sult1a1, Crym, Tsen34, Hspb6, Clpx, Arl2bp, Tnfsf12, Coq7, Usp14, Gadd45a, Ubqln1, Fam120a, Pgam1, Hmox1, Calm2, Txnip, Abcb6, Ramp2, Lmcd1, Filip1, Gpc1, Fkbp1a, Mypn, Psmd6, Fhl1,
Mtus1, Eef1b2, Opa1, Gpihbp1, Pdrg1, Terf2ip, Pdk2, Ppp1r3c, Tmem252, Cdkn1a, Ccl6, Rab28, Cdc42, Bzw1, Gabarap, Capg, Fgf1, LOC120101643, Cib1, Atp5f1c, Fez2, Ndufs6, Rps8, Pecam1, Nploc4,
Wdr83os, Sesn1, Gda, Cryab, Zdhhc4, Cdc5l, Tmem69, Nsmce1, Psma1, Atp5pb, Csrp3, Arf4, Stat3, Mgp, C1qc, Suclg1, Chpt1, Ybx3, Anp32a, Polr3a, Hbp1, Mrpl18, Urod, Cisd2, Psmc1,
Tcp11l2, Emc10, Usp2, Tacr1, Plekhb2, HIST1H4B, Bfar, Tle5, Pdk1, Mcee, Glod5, Nsa2, Ndufa5, Slc25a20, Ivns1abp, Tnni3, Zbtb7a, Cox6a2, Lyar, Nr0b2, Ucp2, Npm1, G3bp2, Ube2f, Itm2c,
Prkag1, Mfge8, Trnt1, Ddc, Itgb1, Rpl35a, Pnpla2, Mrps18b, Prkar1a, Nedd8, Fbxw5, Nap1l4, Canx, Klf9, Tnfrsf12a, Cblb, Dnajb6, Rapgef5, Ehd1, Adamts1, Optn, Dab2ip, Resf1, Tmem147, Lrg1,
Ppp1cc, Ciapin1, Sumo3, Anxa1, Acsl1

Down-regulated or lower (270):
Alas1 Hcfc1r1 Rps15 Cops6 Fhl2 Tfrc Sdhb Loxl1 Kiaa1191 Eif2s1 Efnb3 Ppp1r18 Lrrc4b Plcg1 Acta1 Hadhb Cs Mbd3 Cycs Slco2b1 Tln1 Vegfa Bkgd Slc4a1ap Akr1a1
Fth1 Col5a1 Churc1 Lamb1 Dek Ywhah Acadvl Cav1 Mrps5 Pkig Gja1 Nptxr LOC100910973 Rpl6 Hhatl Araf Hnrnpk Pgk1 Miga2 Slc3a1 Rps3a Bckdhb Ldb3 Gclm Wdr77
Lix1l G0s2 Kmt2b Pkdcc Hao2 Cxxc5 Txn1 Plxnd1 Taldo1 Trak1 Pyroxd2 Ctbp1 Myl3 Cltrn Atp5mc3 Cog2 Myh9 Hrc Gstt3 Shank3 Phospho1 Ndufb8 Son Scn7a Psme1
Hmgb1 Plpp3 Hand1 Postn Chd4 Uqcrc2 Ccdc80 Pofut2 Prph Rpl23 Rbpms2 Casq1 Rps17 Bmal1 Nme2 Zfx Itga7 Tpt1 Aadat Rab11b Col6a1 Src Irf2bpl Ubr5 Timm21
Dpp4 Banf1 Gypc Cyp2e1 Smad5 Gfm1 Col4a5 Micos10 Tmem38a Csde1 Pklr Chst10 Rpl10a Cbx6 Mef2a Rab3a Tff3 Col6a3 Smpd1 Immt Etnk1 Perp Rnpep Pah Acy1
Wls Plpp7 Zeb1 Ankrd10 Lynx1 Eln Col4a1 Nedd4 Crat Hopx Pcca Ybx1 Cpeb4 Rere Taf4 Mtarc2 Hacd1 Marcks Lmod2 Irf7 RGD1561117 Nfib Ankrd13c Cd74 Gclc
Rpl39 Ndufv2 Mdh2 Poglut3 Nipsnap1 Pla2g5 Isg20l1 Sert1 Sptbn1 Rangrf Plec Psmd11 Stk10 Adora3 Csrp1 Rhot1 Myadm Nrep Fos Ccni Dnaaf9 Otud4 Tuba1b Tspan3 Dyrk2
Dlc1 Pitpnb Srsf5 Cxcl12 Rtl8a Acat1 Mims1 Auh Vwf Ccnt2 Retsat Mpc1 Pdia3 Ppp1r14c Prp2 Decr1 Mag Pnrc1 Ltbp4 Tsc22d4 Pts Selenop Cavin1 Nek7 Cfl1
Tnnt2 Alas2 Hspe1 Faap24 Apoo Mmp15 Acadm Ehd4 Pck1 Grn Acss2 Lgals3bp Clic2 Pde4dip Cox7b Map4k3 Slc4a3 Eef2 Psma5 Btbd1 Arhgap21 Ibsp Dusp3 Rps6 Samm50
Slc38a2 Anpep Coa5 Spcs3 Phldb1 Sparc Btg2 Egln1 Rbp1 Ctdsp1 Tcf4 Nudt4 Rpl12 Ckm P4hb Dhrs7c Akt1 Igfbp3 Tpm1 Polr2f Rpl10 Inpp5a LOC100125365 Fblim1 Pcsk6
Cdv3l1 Gpx3 Calm3 Nid2 Igfbp5 Akt2 Kcnt1 RGD1561181 Nnt Pabir1 Fxyd2 Atp5f1a Flna Lrp2 Ndufb5 Tmcc2 LOC690109 Rps11 Gask1b Ankmy2

Gene list: Emetine-1 mg/kg in Saline-Rat-Heart-5d
